GPR174 knockdown 96h A549
Homo sapiens, Enrichr library L1000 Kinase and GPCR Perturbations

Set type: genes differentially expressed after knockdown, knockout, mutation or overexpression of the named gene
Resource: https://clue.io/

Up-regulated or higher (300):
ERAP1, AGRP, LMAN2, GPR32, TAPT1, PRR14L, SPI1, PPARD, KIF25-AS1, GDF15, LRAT, CYP2E1, TXLNG, ITSN2, BCAN, PCNX2, KCNN3, RAB9BP1, GTPBP10, SLC6A11, AKAP6, PDIA6, DHX34, SLFN12, NLGN4Y,
COQ4, CHRNB4, ACR, RAPSN, CTSD, GSC2, POU1F1, NFS1, NR6A1, B3GALT1, LUZP1, CNOT9, POU6F2, ST8SIA5, PGAP3, JRK, FIP1L1, TCFL5, CLN8, OR2J2, CACNA1E, APCS, STXBP6, SIGLEC8, ATP1B4,
LANCL2, TMEM177, AAK1, SMURF1, NTN3, ABCG5, ASMT, CLDN11, TRIP11, ABCA2, IRX5, MVK, AMPD3, CDC14A, TMEM186, ZBP1, DDO, CUL9, TAF13, ALDH1L1, POU4F3, GMEB2, SLC6A6, NPHP1, MTRF1,
GPLD1, ITGB1, GYPA, TAAR5, LPAR4, ERCC2, TMEM63A, F9, HSPA12A, PAX8, TBX1, CPEB3, GBX1, MKRN1, ODR4, SCARB1, APAF1, FSTL4, BTRC, KCNQ4, ACVR1B, UCP1, ADTRP, USP3, HTR5A,
RAB40C, PPARA, ITGB8, TAF5L, RREB1, FBXL18, RXFP3, MPIG6B, CDK18, GLRA1, CACNA1G, ADD2, SSH3, FSCN2, ZNF460, SNX27, LOC100130741, GADD45A, GRB2, CFHR2, EXOG, SLC35F6, VCPIP1, ZNF768, TUB,
PTPRO, GPR68, UVRAG, JRKL, MYF6, DNAI1, KIAA0753, RUNX1, AOC4P, CPS1-IT1, ZBTB7A, IFT54, TBXT, CARS2, SPATA31F2P, HMBS, ABO, SNAPC4, OR3A1, ZNF549, SLC22A17, KIAA1654, GHRHR, ARSD, CHRNB1,
TNN, HSPA9, KLHL29, FMNL1, TXNRD1, TXNIP, TAF1, KCNC3, CSHL1, HS3ST3B1, PKD2L2, IL26, CA5A, PPP4R2, DPY19L1P1, EEA1, C5AR2, PTTG2, UBIAD1, RIMS2, CNOT4, H2BC15, STK38, CEBPA, RAB11FIP1,
ACOXL, ZNF749, TEX12, DPYSL4, TAS2R9, PHLPP1, OR7C1, TEX28, TAX1BP1, GNL3LP1, MYL9, XCR1, ADRB1, MC3R, YY2, RASSF4, DRD3, ITSN1, LLGL1, KBTBD2, HCN4, PRDM10, PARD6B, MAP1A, R3HCC1L,
TLK2, MYH15, RXRG, RGS6, PDE12, ABCB11, LECT2, GPR75, KCNA6, PARP8, P2RX1, ZNF614, TRPC4, GALR2, GYPE, ZNF254, DCX, RPS19, NEUROG2, RPS7, GPR27, EXOSC1, RPS15, ELP6, ZNF224,
NEUROG3, LINC00837, SHC3, MAN1A2, ASMTL-AS1, ZNF407, GH2, TTC23, SH2D3A, TNP2, MYH3, NPAS2, PCDHB17P, AZGP1P1, CRYBA1, NTSR2, TOX4, GLI2, CDON, NXPE4, GRM8, LRRC3, MTUS2, DRICH1, MAPK4,
FETUB, OBP2A, RNF39, EFCAB6, MEAK7, MYCNOS, WNT3, PWP2, ANXA2P1, ZNF79, GBX2, RPS3, VENTXP1, AVPR1A, HES2, FBXO21, RBP3, NOL7, EWSR1, GLMN, LINC01558, RPL13, APOF, UTS2, KCMF1,
PLA2G12A, THAP4, EDN3, ALX4, LATS1, EVI5, SH2B2, TUBB7P, ARHGEF38, PRKAG2, MAGEB3, GPR137, CPLANE2, RRP12, PIN1P1, QSER1, CDK13, B3GALT2, GYPB, LOC51145, OR2B6, PIWIL2, RIPK2, XIAP, OLIG2

Down-regulated or lower (300):
AARS1 ABCD4 ACE ACOT8 ADARB1 AGFG2 AKAP11 AKR1A1 AKR7A2 AMOT ANAPC1 APBB1 APPBP2 ARK2N ASF1B ATP5F1B ATXN7 BAP1 BCL9 BHLHE40 BIRC5 BOLA1 BORCS8 BRSK2 BTN1A1
C10orf88 C8orf44 CACNA1A CAPN11 CBX1 CCNJ CD2 CD3G CDC23 CDC25B CDC25C CDC45 CDCA8 CDK17 CDK2AP2 CENPI CENPM CENPO CENPS CFAP74 CHRNA6 CIAPIN1 CLIP1 CMC2 COPS6
COX8A CSNK2B CT55 CTNS CUBN CWF19L1 DCAF15 DDX39A DNAH2 DNAJC22 DR1 DRD4 DRG1 DYNC1LI1 E2F1 EEF1G EGF EGOT EIF2B2 EIF4EBP2 ENTPD2 EPHX3 ETV1 EVX1 EXO1
FAM110D FAM111A FAM186A FAM50B FANCC FBXO41 FOXM1 FRG1 FSHR GABPB1-IT1 GADD45GIP1 GALK1 GINS3 GJB1 GK2 GLI1 GPD2 GPR31 HAUS5 HEYL HGH1 HMGB3P1 HMGCR HNRNPA3 HNRNPUL2
HOXC13 HPRT1 HSPB1 HTR1D ICAM1 IL22 INTS7 INVS IPO9 ITGAE ITGB5 JADE3 KATNA1 KCNC2 KCNJ9 KIF15 KIFC3 KIR2DS5 KIR3DL1 KLHL22 KLK15 KRABD4 KRT37 LCMT1 LGALS1
LOC100507284 LRRC20 LSM14A LSM3 LSM4 LYZL6 MAGEH1 MAK MAP7D3 MBD1 MCM3AP MEA1 METTL2B METTL4 MFAP3 MICU1 MID1 MIS12 MOGAT2 MRPL12 MRPS18A MYNN MYO1C NCAPH NCBP1
NDST3 NDUFA6 NDUFB4 NEIL3 NEMP1 NKX6-1 NOS3 NPDC1 NPFFR1 NSL1 NTSR1 NUP85 OCA2 OGG1 OR6A2 OSBPL10 PAK1 PARD3 PARPBP PCF11 PCIF1 PCNP PDCD2 PDE11A PDE6G
PDK2 PEPD PFDN1 PIK3C2G PKMYT1 PLA2G4A PLAAT2 PLIN2 PLK1 PLK4 PLSCR1 PMM2 PMS2P1 PNLIPRP2 POLD4 POLDIP3 POLE POLG POLQ POMT1 PPIB PPP1CC PPP2CB PRAF2 PSG4
PSME3IP1 PSMG2 PTGER3 PTPN12 PTPRG PTTG3P R3HCC1 R3HDM1 RAB28 RABL3 RAD51 RAD9A RASAL2 RASSF7 REST RHOT2 RHPN1-AS1 RND1 ROM1 RPL30 RPL32 RPS20 RPS27 RPS29 RPS6KB1
RRAS RRM2 RTCB RTL10 S100A4 S1PR1 SCGB1D2 SDHB SELENOF SETD1A SETMAR SLC25A40 SLC25A5 SLC2A11 SLC2A6 SLC4A4 SLC68A1 SLC6A15 SLC6A5 SLC9A5 SLC9A7 SLCO5A1 SMAD4 SMUG1 SNN
SNRPA SP3P SPCS1 SPTLC2 TACR1 TADA3 TAS2R7 TCEAL4 TDG TEDC2 TESPA1 TET3 TEX11 TEX261 TEX264 THAP7 THOC1 THRAP3 TIMM9 TINF2 TMEM212 TMEM238L TMEM50B TNFRSF21 TOP3A
TRAIP TRIM14 TRIM3 TRMT2A TSPAN9 TSPOAP1 UBE2D2 UBE2NL UBE2S UBL4A UBR5 UBR7 UTP25 VPS54 WDR11 WIZ XRCC1 ZDHHC4 ZFTRAF1 ZMYM6 ZNF221 ZNF239 ZNF282 ZNF467 ZNF696
